Perturbed factor: GTF2F1 (DataSet_02_110)
Organism: Homo sapiens
Source: KnockTF
Method: differential expression after knockdown or knockout of a transcription factor or cofactor; direction is not given

Most changed genes, in the source's order (500):
EYS, IPCEF1, VXN, SLC25A48, TRPM8, CSRNP3, ADAM8, GFAP, SATB1, ADAM28, CIITA, LYSMD2, PRKAG3, ALOXE3, MRAP2, TG, SCHIP1, PODNL1, FAIM2, RASGRP3, CRISPLD1, RHBDL3, FBXO15, ARHGAP8, IL15RA,
PDZRN3, SLIT3, ENOX1, SLC4A8, VSIG1, MYO18B, C5AR1, DUOX2, NAV3, ADCY10, DENND2A, CABP1, CAGE1, LST1, EGR3, RIPOR3, CPEB1, LAMP3, MICAL2, TMPRSS4, FAM13C, SORCS3, FAM153A, SCUBE2, LINC02908,
CPA5, HSPB7, ANKRD44, CXCR2, ZNF648, LRRC36, POLR2J2, SELE, LRP2, CNDP1, GPR156, XKRX, LSAMP, LCN8, TJP3, FAM151A, POU2F2, CPA6, FIBCD1, EGF, KRT12, OBP2A, WNT5B, SNAI3, GTF2F1,
TNFRSF1B, SCG3, ASPHD2, ALPL, BDKRB2, USH1G, LAMA2, MMP23A, SLC8A2, CHAC1, SCARNA13, ARHGAP15, PRICKLE2, PPP1R16B, TRIM31, GNAO1, NKG7, GSTA2, KEL, ZNF880, ETV7, CELF4, SLC1A1, LAMA4, CPXM2,
ACVR1C, EPB41L4A, ZSCAN10, MYLK3, CACNB2, APOLD1, ZNF467, STK31, ELMO1, PRSS22, NSG2, PHLDA2, FAM89A, GDA, PDE6C, SPNS3, CCDC110, IFI44L, SLC22A7, P2RX1, NRXN2, PDX1, EDIL3, RTL5, TUBAL3,
GNAT2, H1-4, HAO1, PODN, PSG1, LOC284344, PNMA2, TNFSF15, SRPK3, DCST2, BEX2, NOX1, NPR3, RFTN1, RASGEF1B, TSLP, NFASC, SOX2, ELAVL3, ENPP2, ADAMTS9, PSPN, ZAN, PNLIPRP2, FPGT-TNNI3K,
CD79A, RASL12, PRDM6, GPC5, KLRC3, CAPNS2, KLRC2, CYP26B1, SYNPO, VNN2, CHI3L1, SSBP2, DUOXA2, ETV1, MMP25, SPTB, CNGB1, DCT, TRPM3, NKX3-2, TLX2, TEX14, PTPRB, GDF1, LIN28A,
EPHB2, CARD14, HTR3B, ABCA9, ABCA6, SNED1, DPEP2, NIBAN3, PKHD1, SLC17A8, RGS6, AQP12B, CXCR3, DCHS2, FAM177B, NHERF4, LAT2, SH3BP5, FSD1, KCNH3, TNS4, HSPB6, FOXH1, KANK4, PHACTR1,
CCDC62, TMEM266, KLRK1, PARP6, AGR2, MYH7B, SH2D3C, PACRG, PREX1, HEY2, ITGBL1, HOXB7, VNN1, MSMP, FGFR2, CTXN1, CDKL1, NOXO1, CAMK2N2, NAV1, MMP7, ZNF423, P2RY6, FASLG, NR1I3,
NSUN7, LOC400548, ASB4, UROC1, USP50, TUBA8, SERPINB8, CPNE5, INSIG1, PLSCR5, TCN1, KCNN4, FHAD1, COX6B2, RRAD, ZNF320, A1BG-AS1, CCL5, ADCY4, PARVB, LIME1, MGAT3, LINC02880, FYB1, UNC5A,
IL33R, OPRD1, PACSIN1, ATP8A2, FAM186B, CCN3, KIAA0319, NLRP12, REN, SLC17A4, PARP8, OTOA, KCNJ9, OLFML2B, CXCL3, KCNK5, MFSD2A, RSPH10B2, NPTX1, SLFNL1, GARIN2, DAND5, ATP8B5P, ABCA13, TDRD6,
MACC1, CYRIA, NRAP, SPATA31J1, HOXA10, UGT1A1, ANGPT2, GGT5, RBP2, H2AC18, ROR1, CORIN, IL2RG, IFI27, SPTBN5, ADRA1D, CAPN11, MMP3, HAPLN3, FBXO39, TREH, DNAJC5G, PCDH1, FNTB, SEMA5B,
DOCK8-AS1, APC2, ADORA3, NAALADL2, PLD5, CCIN, LNX1, H3C3, TAGLN3, CNTF, SNORD22, SPINK1, CDK14, CIMIP2A, RTL9, JAKMIP2, CLDN14, TAC3, SNORA22, NR4A3, COL5A1, MAP7, EPHB3, ARHGEF33, PCDHGA12,
RAB31, TRIM46, FAM174B, ARHGAP9, CD44, IL23A, SSTR1, WFDC3, IL17B, KIF17, ZNF474, ARHGDIB, AKT3, SLC22A8, HDX, DEFB1, CPLX1, ACTN2, LIPE, EGR2, LRRC17, PTPRE, RLBP1, HORMAD1, CHRNB2,
BEST1, KNDC1, APOD, DIO1, DYSF, HK1, PSG9, LBH, MST1R, MUC13, UGT2B11, IL4I1, PRAM1, ARHGAP24, GFI1B, HLA-G, CCN6, SCN4A, SEPTIN5, HOXA7, EMX1, UGT2B4, ANOS1, FAM81A, PPP1R1B,
PALLD, LOC200772, TNFRSF9, MCF2L2, TM4SF19, SEPTIN3, PGLYRP2, WFIKKN1, TULP2, COL3A1, STOX2, COLQ, JOSD2, DNAH12, FRZB, DDX25, GC, LOC647323, BAAT, MFAP3L, TBC1D26, SNX15, SLC39A8, MAP4K1, FOXD1,
FAM169BP, SLC7A11, ATG9B, SPINK4, LOC401127, KRT23, BICDL2, S100A3, PRKG2, TUBA4B, ZSCAN23, HOXA11, PRKAR2B, GABRA3, ANO2, PDZD4, SEMA3C, OSBPL6, LAMB4, GUCY2F, KLF8, ARHGEF10, ATP1A3, IL10RA, DNAH6,
GRIN3B, TSKS, ARHGEF6, NCAN, KIF1A, MYCN, HECW2, FGF2, ZIC5, REM2, PSD2, GRIK4, CLSTN2, SPTBN4, C8orf48, NSD1, SLC26A5, PKIA, ANKRD20A4P, NEGR1, ALS2CL, FSCN2, ZNF521, C10orf62, LOC653712,
ABCA17P, POU5F2, ZNF595, TTPA, FBXL9P, HAL, SERPINC1, CALML6, WNT7B, LFNG, SNX32, ZNF415, PSTPIP1, IL21R, B3GNT3, ACTA1, GREB1L, FITM1, DUSP9, SYPL2, ICA1, COL2A1, CATSPER1, C15orf62, TIMP1,
MPZ, CYTH4, PAGE4, FUT1, GIP, PDZK1IP1, ZDHHC19, CHRM4, FBLN5, FAT4, IMMP1L, CC2D2B, TCP10L2, RGS2, QPCT, CNTN1, RGS9, RTN1, DAAM2, DLG2, HTRA1, B4GALNT2, HCLS1, PAEP, PLA2G3
